Gene list: BRD-K40956802_-666_HT29_6.0_h_10.0_um
Species: Homo sapiens
Database: Harmonizome dataset LINCS L1000 CMAP Signatures of Differentially Expressed Genes for Small Molecules
Set type: small molecule perturbation
Association: gene-small molecule associations by differential expression of gene following small molecule perturbation
Measurement: gene expression by L1000 assay

Increased expression (19):
1060P11.3 ANKRD10 CKS2 CRIP1 CST3 DHCR24 EIF4B ENC1 HERPUD1 HMGCR HMGCS1 IDI1 IGHM INSIG1 NPY NSDHL PSD3 RSRP1 TM4SF1

Decreased expression (26):
ANGPTL2, AQP1, AREG, BEX4, C1QA, C1QB, CALB1, CAV1, CPE, CSRP2, ENPP2, FZD6, GBP1, GJA1, GRB7, IFI6, LAP3, MFAP5, MKNK1, PEA15, PEG10, PELI1, RGCC, RNASE1, TMEM176B,
ZNF395
